Gene list: CPC011 A549 24H-trichostatin a-10.0
Species: Homo sapiens
Database: Enrichr library LINCS L1000 Chem Pert
Set type: genes differentially expressed after treatment with a drug or compound
Resource: https://clue.io/

Up-regulated or higher (113):
- ANXA9 (annexin A9)
- BCL7C (BAF chromatin remodeling complex subunit BCL7C)
- HCG4B (HLA complex group 4B)
- ARHGAP28 (Rho GTPase activating protein 28)
- EI24 (EI24 autophagy associated transmembrane protein)
- BAP1 (BRCA1 associated deubiquitinase 1)
- LAP3 (leucine aminopeptidase 3)
- FNDC3B (fibronectin type III domain containing 3B)
- GNAS (GNAS complex locus)
- RAB3GAP2 (RAB3 GTPase activating non-catalytic protein subunit 2)
- APOE (apolipoprotein E)
- DST (dystonin)
- HTR5A (5-hydroxytryptamine receptor 5A)
- CCND2 (cyclin D2)
- ODR4 (odr-4 GPCR localization factor homolog)
- MELK (maternal embryonic leucine zipper kinase)
- MPC2 (mitochondrial pyruvate carrier 2)
- EPS8L1 (EPS8 signaling adaptor L1)
- DNAJC7 (DnaJ heat shock protein family (Hsp40) member C7)
- BEST2 (bestrophin 2)
- ATF7IP (activating transcription factor 7 interacting protein)
- DR1 (down-regulator of transcription 1)
- MINDY1 (MINDY lysine 48 deubiquitinase 1)
- HMGXB4 (HMG-box containing 4)
- MARS1 (methionyl-tRNA synthetase 1)
- HERC6 (HECT and RLD domain containing E3 ubiquitin protein ligase family member 6)
- DAG1 (dystroglycan 1)
- ALAS1 (5'-aminolevulinate synthase 1)
- NFE2L2 (NFE2 like bZIP transcription factor 2)
- C1QA (complement C1q A chain)
- VCAM1 (vascular cell adhesion molecule 1)
- WWC2 (WW and C2 domain containing 2)
- SPDEF (SAM pointed domain containing ETS transcription factor)
- KCNK10 (potassium two pore domain channel subfamily K member 10)
- ITGB4 (integrin subunit beta 4)
- CHERP (calcium homeostasis endoplasmic reticulum protein)
- ELK1 (ETS transcription factor ELK1)
- FAM182B (family with sequence similarity 182 member B)
- FRS2 (fibroblast growth factor receptor substrate 2)
- TAF1A (TATA-box binding protein associated factor, RNA polymerase I subunit A)
- PMEPA1 (prostate transmembrane protein, androgen induced 1)
- DCTD (dCMP deaminase)
- PLEKHM1 (pleckstrin homology and RUN domain containing M1)
- CACNA1D (calcium voltage-gated channel subunit alpha1 D)
- APBB2 (amyloid beta precursor protein binding family B member 2)
- CREB3L1 (cAMP responsive element binding protein 3 like 1)
- COL1A1 (collagen type I alpha 1 chain)
- ABCB6 (ATP binding cassette subfamily B member 6 (LAN blood group))
- BMP10 (bone morphogenetic protein 10)
- C9ORF38
- NFKB2 (nuclear factor kappa B subunit 2)
- AIRIM (AFG2 interacting ribosome maturation factor)
- DSG2 (desmoglein 2)
- ZNF91 (zinc finger protein 91)
- ADD3 (adducin 3)
- FAM168B (family with sequence similarity 168 member B)
- ACAT2 (acetyl-CoA acetyltransferase 2)
- PPIG (peptidylprolyl isomerase G)
- LSM14A (LSM14A mRNA processing body assembly factor)
- ARL4C (ARF like GTPase 4C)
- BHMT2 (betaine--homocysteine S-methyltransferase 2)
- NSG2 (neuronal vesicle trafficking associated 2)
- CCT6A (chaperonin containing TCP1 subunit 6A)
- NOTCH1 (notch receptor 1)
- CRH (corticotropin releasing hormone)
- IMPDH1 (inosine monophosphate dehydrogenase 1)
- BAX (BCL2 associated X, apoptosis regulator)
- KIAA0753 (KIAA0753)
- GSC2 (goosecoid homeobox 2)
- DPH5 (diphthamide biosynthesis 5)
- GRIN1 (glutamate ionotropic receptor NMDA type subunit 1)
- DLK2 (delta like non-canonical Notch ligand 2)
- C1QB (complement C1q B chain)
- ZNF862 (zinc finger protein 862)
- STUM (stum, mechanosensory transduction mediator homolog)
- GADD45A (growth arrest and DNA damage inducible alpha)
- CASQ2 (calsequestrin 2)
- COPZ2 (coat protein complex I subunit zeta 2)
- GNAQ (G protein subunit alpha q)
- RMC1 (regulator of MON1-CCZ1)
- FAM53C (family with sequence similarity 53 member C)
- CDKN2A (cyclin dependent kinase inhibitor 2A)
- CA12 (carbonic anhydrase 12)
- GOLGA1 (golgin A1)
- CACNA1F (calcium voltage-gated channel subunit alpha1 F)
- MAP3K4 (mitogen-activated protein kinase kinase kinase 4)
- CD44 (CD44 molecule (IN blood group))
- FBXO24 (F-box protein 24)
- CLDN18 (claudin 18)
- NOP14-AS1 (NOP14 antisense RNA 1)
- PBX1 (PBX homeobox 1)
- ELP4 (elongator acetyltransferase complex subunit 4)
- CCNA2 (cyclin A2)
- SLC35B1 (solute carrier family 35 member B1)
- RASA1 (RAS p21 protein activator 1)
- DUSP7 (dual specificity phosphatase 7)
- TAF7L (TATA-box binding protein associated factor 7 like)
- HRH4 (histamine receptor H4)
- ECEL1 (endothelin converting enzyme like 1)
- CLASP2 (cytoplasmic linker associated protein 2)
- ATG9A (autophagy related 9A)
- CD164 (CD164 molecule)
- ADAM23 (ADAM metallopeptidase domain 23)
- CYP51A1 (cytochrome P450 family 51 subfamily A member 1)
- GNB5 (G protein subunit beta 5)
- CDK10 (cyclin dependent kinase 10)
- DCTN5 (dynactin subunit 5)
- GNAI2 (G protein subunit alpha i2)
- GHR (growth hormone receptor)
- NFIB (nuclear factor I B)
- CS (citrate synthase)
- EMG1 (EMG1 N1-specific pseudouridine methyltransferase)
- P4HA2 (prolyl 4-hydroxylase subunit alpha 2)

Down-regulated or lower (145):
- EAF2 (ELL associated factor 2)
- MTCL1 (microtubule crosslinking factor 1)
- VPS72 (vacuolar protein sorting 72 homolog)
- AKAP13 (A-kinase anchoring protein 13)
- TMCO1 (transmembrane and coiled-coil domains 1)
- HLA-DRA (major histocompatibility complex, class II, DR alpha)
- ATP6V1D (ATPase H+ transporting V1 subunit D)
- ITGA6 (integrin subunit alpha 6)
- SHB (SH2 domain containing adaptor protein B)
- BBS7 (Bardet-Biedl syndrome 7)
- KCND3 (potassium voltage-gated channel subfamily D member 3)
- SMNDC1 (survival motor neuron domain containing 1)
- FOXG1 (forkhead box G1)
- NAV2 (neuron navigator 2)
- B3GALT1 (beta-1,3-galactosyltransferase 1)
- EYA2 (EYA transcriptional coactivator and phosphatase 2)
- AASS (aminoadipate-semialdehyde synthase)
- CLN3 (CLN3 lysosomal/endosomal transmembrane protein, battenin)
- ALDOB (aldolase, fructose-bisphosphate B)
- ANKRD12 (ankyrin repeat domain 12)
- MSH6 (mutS homolog 6)
- FBXO11 (F-box protein 11)
- SKIC2 (SKI2 subunit of superkiller complex)
- CES3 (carboxylesterase 3)
- BNC2 (basonuclin zinc finger protein 2)
- NOC2L (NOC2 like nucleolar associated transcriptional repressor)
- NOSIP (nitric oxide synthase interacting protein)
- CD81 (CD81 molecule)
- ARHGAP25 (Rho GTPase activating protein 25)
- RECK (reversion inducing cysteine rich protein with kazal motifs)
- EHD1 (EH domain containing 1)
- GALE (UDP-galactose-4-epimerase)
- AMD1 (adenosylmethionine decarboxylase 1)
- FOXF1 (forkhead box F1)
- CCL5 (C-C motif chemokine ligand 5)
- ALX3 (ALX homeobox 3)
- CNOT7 (CCR4-NOT transcription complex subunit 7)
- POLD4 (DNA polymerase delta 4, accessory subunit)
- CELF3 (CUGBP Elav-like family member 3)
- ACTL6B (actin like 6B)
- ADAM28 (ADAM metallopeptidase domain 28)
- FUBP1 (far upstream element binding protein 1)
- ADCY2 (adenylate cyclase 2)
- CRB1 (crumbs cell polarity complex component 1)
- CRY2 (cryptochrome circadian regulator 2)
- ACTN4 (actinin alpha 4)
- H2BC8 (H2B clustered histone 8)
- IL17RC (interleukin 17 receptor C)
- BSPRY (B-box and SPRY domain containing)
- ADGRE3 (adhesion G protein-coupled receptor E3)
- TMEM258 (transmembrane protein 258)
- DSP (desmoplakin)
- LINC01565 (long independently transcribed non-coding RNA 1565)
- APEX1 (apurinic/apyrimidinic endodeoxyribonuclease 1)
- ANK2 (ankyrin 2)
- FOXD2 (forkhead box D2)
- USP14 (ubiquitin specific peptidase 14)
- CUL9 (cullin 9)
- CD24 (CD24 molecule)
- ARID5A (AT-rich interaction domain 5A)
- AMIGO2 (adhesion molecule with Ig like domain 2)
- GLP1R (glucagon like peptide 1 receptor)
- POP4 (POP4 ribonuclease P/MRP subunit)
- NRIP3 (nuclear receptor interacting protein 3)
- AASDHPPT (aminoadipate-semialdehyde dehydrogenase-phosphopantetheinyl transferase)
- CTNS (cystinosin, lysosomal cystine transporter)
- UBE3C (ubiquitin protein ligase E3C)
- CHRNA4 (cholinergic receptor nicotinic alpha 4 subunit)
- ZDHHC6 (zDHHC palmitoyltransferase 6)
- DUSP3 (dual specificity phosphatase 3)
- BHLHE40 (basic helix-loop-helix family member e40)
- CDH10 (cadherin 10)
- CAD (carbamoyl-phosphate synthetase 2, aspartate transcarbamylase, and dihydroorotase)
- HHLA1 (HHLA1 neighbor of OC90)
- GPAA1 (glycosylphosphatidylinositol anchor attachment 1)
- BCLAF1 (BCL2 associated transcription factor 1)
- APC2 (APC regulator of Wnt signaling pathway 2)
- PSMB1 (proteasome 20S subunit beta 1)
- HNRNPH2 (heterogeneous nuclear ribonucleoprotein H2)
- ERGIC3 (ERGIC and golgi 3)
- CAND2 (cullin associated and neddylation dissociated 2 (putative))
- SGF29 (SAGA complex associated factor 29)
- UBE2L6 (ubiquitin conjugating enzyme E2 L6)
- XBP1 (X-box binding protein 1)
- ATP2A3 (ATPase sarcoplasmic/endoplasmic reticulum Ca2+ transporting 3)
- CDK5RAP3 (CDK5 regulatory subunit associated protein 3)
- CHD3 (chromodomain helicase DNA binding protein 3)
- EP300 (EP300 lysine acetyltransferase)
- DCAF11 (DDB1 and CUL4 associated factor 11)
- STAT5B (signal transducer and activator of transcription 5B)
- ABCC6 (ATP binding cassette subfamily C member 6)
- SLF2 (SMC5/6 complex localization factor 2)
- CRYBB1 (crystallin beta B1)
- AKTIP (AKT interacting protein)
- ELF4 (E74 like ETS transcription factor 4)
- GABRR2 (gamma-aminobutyric acid type A receptor subunit rho2)
- PRKCI (protein kinase C iota)
- TSKU (tsukushi, small leucine rich proteoglycan)
- BMP6 (bone morphogenetic protein 6)
- DBP (D-box binding PAR bZIP transcription factor)
- CTSB (cathepsin B)
- ERAP1 (endoplasmic reticulum aminopeptidase 1)
- CROCCP3 (CROCC pseudogene 3)
- UBE3B (ubiquitin protein ligase E3B)
- AOX1 (aldehyde oxidase 1)
- ELK4 (ETS transcription factor ELK4)
- HUWE1 (HECT, UBA and WWE domain containing E3 ubiquitin protein ligase 1)
- MTDH (metadherin)
- HLA-DMA (major histocompatibility complex, class II, DM alpha)
- MYL9 (myosin light chain 9)
- BLK (BLK proto-oncogene, Src family tyrosine kinase)
- CHL1 (cell adhesion molecule L1 like)
- GAPDH (glyceraldehyde-3-phosphate dehydrogenase)
- TOP2A (DNA topoisomerase II alpha)
- EIF2AK1 (eukaryotic translation initiation factor 2 alpha kinase 1)
- CNOT6 (CCR4-NOT transcription complex subunit 6)
- BUB1 (BUB1 mitotic checkpoint serine/threonine kinase)
- CRIPT (CXXC repeat containing interactor of PDZ3 domain)
- PIGB (phosphatidylinositol glycan anchor biosynthesis class B)
- HHEX (hematopoietically expressed homeobox)
- ANK1 (ankyrin 1)
- BICD2 (BICD cargo adaptor 2)
- EIF1AX (eukaryotic translation initiation factor 1A X-linked)
- DENR (density regulated re-initiation and release factor)
- CLN5 (CLN5 lysosomal BMP synthase)
- METTL4 (methyltransferase 4, N6-adenosine)
- FPGT (fucose-1-phosphate guanylyltransferase)
- HADH (hydroxyacyl-CoA dehydrogenase)
- COPS8 (COP9 signalosome subunit 8)
- CCNP (cyclin P)
- KIAA0509
- AKT1 (AKT serine/threonine kinase 1)
- CAND1 (cullin associated and neddylation dissociated 1)
- CLCA1 (chloride channel accessory 1)
- ASCL1 (achaete-scute family bHLH transcription factor 1)
- AK2 (adenylate kinase 2)
- RFX5 (regulatory factor X5)
- MVB12B (multivesicular body subunit 12B)
- TMPRSS3 (transmembrane serine protease 3)
- RPAP1 (RNA polymerase II associated protein 1)
- BLCAP (BLCAP apoptosis inducing factor)
- AGER (advanced glycosylation end-product specific receptor)
- ARAP2 (ArfGAP with RhoGAP domain, ankyrin repeat and PH domain 2)
- ACVR1 (activin A receptor type 1)
- ADGRE5 (adhesion G protein-coupled receptor E5)
